Set: Auranofin_MIA PaCa-2
Species: Homo sapiens
Database: Harmonizome dataset Tahoe Therapeutics Tahoe 100M Perturbation Atlas
Description: Auranofin perturbation in MIA PaCa-2 cell line (Tahoe Therapeutics)
Set type: drug perturbation
Association: gene-drug perturbation associations by differential expression of gene following drug perturbation
Measurement: gene expression by RNA-seq

Increased expression (100):
- VIM (vimentin)
- PTMA (prothymosin alpha)
- TMSB10 (thymosin beta 10)
- FTL (ferritin light chain)
- GAPDH (glyceraldehyde-3-phosphate dehydrogenase)
- HSP90B1 (heat shock protein 90 beta family member 1)
- FTH1 (ferritin heavy chain 1)
- EIF1 (eukaryotic translation initiation factor 1)
- GPRC5A (G protein-coupled receptor class C group 5 member A)
- PABPC1 (poly(A) binding protein cytoplasmic 1)
- POTEF (POTE ankyrin domain family member F)
- GARS1 (glycyl-tRNA synthetase 1)
- RPL23 (ribosomal protein L23)
- ERO1A (endoplasmic reticulum oxidoreductase 1 alpha)
- KLF6 (KLF transcription factor 6)
- DDIT4 (DNA damage inducible transcript 4)
- CALR (calreticulin)
- LDHA (lactate dehydrogenase A)
- DLG1 (discs large MAGUK scaffold protein 1)
- P4HB (prolyl 4-hydroxylase subunit beta)
- TMSB4X (thymosin beta 4 X-linked)
- RACK1 (receptor for activated C kinase 1)
- TOMM20 (translocase of outer mitochondrial membrane 20)
- EEF2 (eukaryotic translation elongation factor 2)
- ZFP36L1 (ZFP36 like 1 zinc finger CCCH-type)
- RAB7A (RAB7A, member RAS oncogene family)
- NAMPT (nicotinamide phosphoribosyltransferase)
- GNPDA1 (glucosamine-6-phosphate deaminase 1)
- RPL35A (ribosomal protein L35a)
- ENO2 (enolase 2)
- MYC (MYC proto-oncogene, bHLH transcription factor)
- GOLGA4 (golgin A4)
- WDR45B (WD repeat domain 45B)
- RAI1 (retinoic acid induced 1)
- YBX1 (Y-box binding protein 1)
- RPS8 (ribosomal protein S8)
- PCBP2 (poly(rC) binding protein 2)
- TXNIP (thioredoxin interacting protein)
- MATR3 (matrin 3)
- RBPJ (recombination signal binding protein for immunoglobulin kappa J region)
- WDR43 (WD repeat domain 43)
- WSB1 (WD repeat and SOCS box containing 1)
- RAB6A (RAB6A, member RAS oncogene family)
- PLIN2 (perilipin 2)
- RPS3 (ribosomal protein S3)
- MINDY2 (MINDY lysine 48 deubiquitinase 2)
- JUN (Jun proto-oncogene, AP-1 transcription factor subunit)
- HILPDA (hypoxia inducible lipid droplet associated)
- RNF145 (ring finger protein 145)
- HDGF (heparin binding growth factor)
- SRP54 (signal recognition particle 54)
- LMAN1 (lectin, mannose binding 1)
- RPL12 (ribosomal protein L12)
- PIK3C2A (phosphatidylinositol-4-phosphate 3-kinase catalytic subunit type 2 alpha)
- TNFRSF6B (TNF receptor superfamily member 6b)
- PIAS2 (protein inhibitor of activated STAT 2)
- RPLP0 (ribosomal protein lateral stalk subunit P0)
- WASF2 (WASP family member 2)
- RPS19 (ribosomal protein S19)
- HMOX1 (heme oxygenase 1)
- SYNCRIP (synaptotagmin binding cytoplasmic RNA interacting protein)
- RHOA (ras homolog family member A)
- NAP1L1 (nucleosome assembly protein 1 like 1)
- RIOK3 (RIO kinase 3)
- PDIA6 (protein disulfide isomerase family A member 6)
- TOP1 (DNA topoisomerase I)
- MAP4K5 (mitogen-activated protein kinase kinase kinase kinase 5)
- ALKBH5 (alkB homolog 5, RNA demethylase)
- GCNT2 (glucosaminyl (N-acetyl) transferase 2 (I blood group))
- HMGB2 (high mobility group box 2)
- RPL10A (ribosomal protein L10a)
- SCD (stearoyl-CoA desaturase)
- HSPA5 (heat shock protein family A (Hsp70) member 5)
- EIF2S2 (eukaryotic translation initiation factor 2 subunit beta)
- PER1 (period circadian regulator 1)
- MAP1LC3B (microtubule associated protein 1 light chain 3 beta)
- CAVIN1 (caveolae associated protein 1)
- CLIP2 (CAP-Gly domain containing linker protein 2)
- UBE2B (ubiquitin conjugating enzyme E2 B)
- HNRNPH1 (heterogeneous nuclear ribonucleoprotein H1)
- WAC (WW domain containing adaptor with coiled-coil)
- RPS14 (ribosomal protein S14)
- SFTPA2 (surfactant protein A2)
- RPL18 (ribosomal protein L18)
- ANP32B (acidic nuclear phosphoprotein 32 family member B)
- FAM162A (family with sequence similarity 162 member A)
- SQSTM1 (sequestosome 1)
- EZR (ezrin)
- VEGFA (vascular endothelial growth factor A)
- SLK (STE20 like kinase)
- EIF2AK3 (eukaryotic translation initiation factor 2 alpha kinase 3)
- FXR1 (FMR1 autosomal homolog 1)
- ANXA2 (annexin A2)
- RPLP1 (ribosomal protein lateral stalk subunit P1)
- RPL36 (ribosomal protein L36)
- KHDRBS1 (KH RNA binding domain containing, signal transduction associated 1)
- UBE2C (ubiquitin conjugating enzyme E2 C)
- MLLT10 (MLLT10 histone lysine methyltransferase DOT1L cofactor)
- ITPR3 (inositol 1,4,5-trisphosphate receptor type 3)
- NUP58 (nucleoporin 58)

Decreased expression (100):
- PSD3 (pleckstrin and Sec7 domain containing 3)
- TP63 (tumor protein p63)
- DST (dystonin)
- ERRFI1 (ERBB receptor feedback inhibitor 1)
- IMMP2L (inner mitochondrial membrane peptidase subunit 2)
- CD44 (CD44 molecule (IN blood group))
- SEMA3A (semaphorin 3A)
- TM4SF1 (transmembrane 4 L six family member 1)
- STAT1 (signal transducer and activator of transcription 1)
- GBE1 (1,4-alpha-glucan branching enzyme 1)
- BCAR3 (BCAR3 adaptor protein, NSP family member)
- DPYD (dihydropyrimidine dehydrogenase)
- ASAP1 (ArfGAP with SH3 domain, ankyrin repeat and PH domain 1)
- MACF1 (microtubule actin crosslinking factor 1)
- CAPRIN2 (caprin family member 2)
- NFAT5 (nuclear factor of activated T cells 5)
- RIGI (RNA sensor RIG-I)
- WARS1 (tryptophanyl-tRNA synthetase 1)
- USP34 (ubiquitin specific peptidase 34)
- PTPN12 (protein tyrosine phosphatase non-receptor type 12)
- RUNX1 (RUNX family transcription factor 1)
- APP (amyloid beta precursor protein)
- PARP14 (poly(ADP-ribose) polymerase family member 14)
- PDE10A (phosphodiesterase 10A)
- CADM2 (cell adhesion molecule 2)
- PHLDB2 (pleckstrin homology like domain family B member 2)
- ITGB1 (integrin subunit beta 1)
- NPAS2 (neuronal PAS domain protein 2)
- TXNRD1 (thioredoxin reductase 1)
- HNRNPA2B1 (heterogeneous nuclear ribonucleoprotein A2/B1)
- SRGAP1 (SLIT-ROBO Rho GTPase activating protein 1)
- EHBP1 (EH domain binding protein 1)
- IGF2BP3 (insulin like growth factor 2 mRNA binding protein 3)
- DDX60L (DExD/H-box 60 like)
- SEMA3C (semaphorin 3C)
- ARHGAP5 (Rho GTPase activating protein 5)
- CFAP299 (cilia and flagella associated protein 299)
- EIF2AK2 (eukaryotic translation initiation factor 2 alpha kinase 2)
- EXOC4 (exocyst complex component 4)
- WWTR1 (WW domain containing transcription regulator 1)
- HLA-B (major histocompatibility complex, class I, B)
- KMT2E (lysine methyltransferase 2E (inactive))
- CMIP (c-Maf inducing protein)
- RAB27B (RAB27B, member RAS oncogene family)
- AGAP1 (ArfGAP with GTPase domain, ankyrin repeat and PH domain 1)
- FMNL2 (formin like 2)
- ZMYND8 (zinc finger MYND-type containing 8)
- SMURF2 (SMAD specific E3 ubiquitin protein ligase 2)
- RAD51B (RAD51 paralog B)
- GCLM (glutamate-cysteine ligase modifier subunit)
- TFPI (tissue factor pathway inhibitor)
- HIVEP3 (HIVEP zinc finger 3)
- SDCCAG8 (SHH signaling and ciliogenesis regulator SDCCAG8)
- ZDHHC14 (zDHHC palmitoyltransferase 14)
- SPIDR (scaffold protein involved in DNA repair)
- FAF1 (Fas associated factor 1)
- SP100 (SP100 nuclear body protein)
- SMYD3 (SET and MYND domain containing 3)
- RNF213 (ring finger protein 213)
- SLC20A1 (solute carrier family 20 member 1)
- RASSF8 (Ras association domain family member 8)
- EIF4G3 (eukaryotic translation initiation factor 4 gamma 3)
- BICD1 (BICD cargo adaptor 1)
- ADARB1 (adenosine deaminase RNA specific B1)
- ZBTB38 (zinc finger and BTB domain containing 38)
- ASAP2 (ArfGAP with SH3 domain, ankyrin repeat and PH domain 2)
- RERE (arginine-glutamic acid dipeptide repeats)
- IL1RAPL1 (interleukin 1 receptor accessory protein like 1)
- PTK2 (protein tyrosine kinase 2)
- VMP1 (vacuole membrane protein 1)
- IFIT3 (interferon induced protein with tetratricopeptide repeats 3)
- MT2A (metallothionein 2A)
- ADGRG6 (adhesion G protein-coupled receptor G6)
- BIRC2 (baculoviral IAP repeat containing 2)
- IGF2BP2 (insulin like growth factor 2 mRNA binding protein 2)
- TAS2R14 (taste 2 receptor member 14)
- PLSCR1 (phospholipid scramblase 1)
- TRIO (trio Rho guanine nucleotide exchange factor)
- TRIP12 (thyroid hormone receptor interactor 12)
- HSPA8 (heat shock protein family A (Hsp70) member 8)
- IFIH1 (interferon induced with helicase C domain 1)
- GNGT1 (G protein subunit gamma transducin 1)
- ADAR (adenosine deaminase RNA specific)
- BIRC3 (baculoviral IAP repeat containing 3)
- EMP1 (epithelial membrane protein 1)
- CFLAR (CASP8 and FADD like apoptosis regulator)
- NT5E (5'-nucleotidase ecto)
- KPNA4 (karyopherin subunit alpha 4)
- BPTF (bromodomain PHD finger transcription factor)
- AHNAK (AHNAK nucleoprotein)
- CDK6 (cyclin dependent kinase 6)
- WNK1 (WNK lysine deficient protein kinase 1)
- SLC4A7 (solute carrier family 4 member 7)
- HSPH1 (heat shock protein family H (Hsp110) member 1)
- SPRY4 (sprouty RTK signaling antagonist 4)
- PRELID2 (PRELI domain containing 2)
- MT1E (metallothionein 1E)
- TSC22D1 (TSC22 domain family member 1)
- PRRC2B (proline rich coiled-coil 2B)
- ZC3HAV1 (zinc finger CCCH-type containing, antiviral 1)
